Gene set: CPC019 MCF7 24H-BRD-K79131428-10.0
Species: Homo sapiens
Database: Enrichr library LINCS L1000 Chem Pert
Set type: genes differentially expressed after treatment with a drug or compound
Resource: https://clue.io/

Up-regulated or higher (20):
- ADH5 (alcohol dehydrogenase 5 (class III), chi polypeptide)
- APEH (acylaminoacyl-peptide hydrolase)
- ASAP2 (ArfGAP with SH3 domain, ankyrin repeat and PH domain 2)
- ATP6V1F (ATPase H+ transporting V1 subunit F)
- C1orf56 (chromosome 1 open reading frame 56)
- EPN2 (epsin 2)
- FGA (fibrinogen alpha chain)
- IPO7 (importin 7)
- KDR (kinase insert domain receptor)
- NR0B1 (nuclear receptor subfamily 0 group B member 1)
- NRTN (neurturin)
- NRXN2 (neurexin 2)
- PPP6R1 (protein phosphatase 6 regulatory subunit 1)
- PTMA (prothymosin alpha)
- RAD50 (RAD50 double strand break repair protein)
- SIGLEC8 (sialic acid binding Ig like lectin 8)
- SNCA (synuclein alpha)
- SPICE1 (spindle and centriole associated protein 1)
- TALDO1 (transaldolase 1)
- ZSWIM8 (zinc finger SWIM-type containing 8)

Down-regulated or lower (20):
- DNPH1 (2'-deoxynucleoside 5'-phosphate N-hydrolase 1)
- INPP1 (inositol polyphosphate-1-phosphatase)
- OXA1L (OXA1L mitochondrial inner membrane insertase)
- PSME2 (proteasome activator subunit 2)
- ASIC2 (acid sensing ion channel subunit 2)
- NSUN6 (NOP2/Sun RNA methyltransferase 6)
- STX4 (syntaxin 4)
- ARRB2 (arrestin beta 2)
- MELK (maternal embryonic leucine zipper kinase)
- CIB2 (calcium and integrin binding family member 2)
- TSPAN6 (tetraspanin 6)
- DPY19L2P2 (DPY19L2 pseudogene 2)
- GH1 (growth hormone 1)
- HMGCR (3-hydroxy-3-methylglutaryl-CoA reductase)
- NOP14-AS1 (NOP14 antisense RNA 1)
- RXYLT1 (ribitol xylosyltransferase 1)
- KNOP1 (lysine rich nucleolar protein 1)
- CEP83 (centrosomal protein 83)
- ACAP1 (ArfGAP with coiled-coil, ankyrin repeat and PH domains 1)
- CEP57 (centrosomal protein 57)
